Set: BRD-K43411248
Species: Homo sapiens
Database: Harmonizome dataset LINCS L1000 CMAP Chemical Perturbation Consensus Signatures
Set type: small molecule perturbation
Association: gene-small molecule associations by differential expression of gene following small molecule perturbation
Measurement: gene expression by L1000 assay

Increased expression (5):
- TGFBR2 (transforming growth factor beta receptor 2)
- KIF16B (kinesin family member 16B)
- DHX40 (DEAH-box helicase 40)
- OSBPL10 (oxysterol binding protein like 10)
- PCMTD2 (protein-L-isoaspartate (D-aspartate) O-methyltransferase domain containing 2)

Decreased expression (25):
- RPS6 (ribosomal protein S6)
- PSMD2 (proteasome 26S subunit ubiquitin receptor, non-ATPase 2)
- SHOX (SHOX homeobox)
- CNMD (chondromodulin)
- TLL2 (tolloid like 2)
- RPL6 (ribosomal protein L6)
- SLC29A3 (solute carrier family 29 member 3)
- PSMC1 (proteasome 26S subunit, ATPase 1)
- KCNJ6 (potassium inwardly rectifying channel subfamily J member 6)
- ENO1 (enolase 1)
- UPK2 (uroplakin 2)
- GPR137 (G protein-coupled receptor 137)
- SNX17 (sorting nexin 17)
- RPS9 (ribosomal protein S9)
- AP2M1 (adaptor related protein complex 2 subunit mu 1)
- OR10H3 (olfactory receptor family 10 subfamily H member 3)
- RPL3 (ribosomal protein L3)
- TMEM176A (transmembrane protein 176A)
- ALG3 (ALG3 alpha-1,3- mannosyltransferase)
- CRYAA (crystallin alpha A)
- RPS16 (ribosomal protein S16)
- RPL37 (ribosomal protein L37)
- PARK7 (Parkinsonism associated deglycase)
- KIR2DL1 (killer cell immunoglobulin like receptor, two Ig domains and long cytoplasmic tail 1)
- SSTR4 (somatostatin receptor 4)
